# CPC014 HEPG2 6H-BRD-U33728988-10.0

Organism: Homo sapiens
Source: Enrichr library LINCS L1000 Chem Pert
Set type: genes differentially expressed after treatment with a drug or compound
Resource: https://clue.io/

Up-regulated or higher (69):
ABCA5, ABCA6, ABI2, ADAMTS7, AKIRIN2-AS1, AKR1A1, ALG8, ANKRD10, AP2S1, ARHGAP26, ASAP2, ASPN, ATP11A, ATP2B3, BCAR3, BCLAF1, C11orf71, CA4, CACNG4, CALU, CARMIL1, CCDC30, CCDC59, CCL25, CCL5,
CD24, CDK1, CHD8, CISD1, COMMD8, CTRL, CXCR5, CYLD, CYP3A7, DAP, DDIT4, DEFB1, DTNA, ELAC2, EN1, FAM153A, FERMT2, GRIK2, HAVCR1, HDAC6, HEMK1, HNF4G, HOMER2, HTR5A, HUNK,
ITGB5, ITGB6, JPT2, KCNS3, KIF5C, NALF1, NPR1, NRCAM, NTRK2, PRCP, REEP5, SDHB, SH3BP5, SMNDC1, SPAG7, TBC1D1, TMCO1, UTP14A, ZNF821

Down-regulated or lower (66):
AARS1 ACTL7A ADH5 ADO ADRB3 AMT AMZ2 ANGEL2 APOC4 ARHGDIA ASGR2 ATP2A3 ATRX BCLAF1 BLVRA BRCA2 BZW1 C14orf93 CANT1 CARHSP1 CASQ2 CCL18 CCL22 CCNB1 CD27
CDS2 CIB2 CPD CRY2 DHRS2 DSP DYNC1LI2 EDA ELAVL4 EPS8 FH FLJ11292 GMFB H2AX HLTF HSPH1 IGHM IL21R ITGB3 MELK MMP1 NMT1 NPBWR2 NPEPL1 NR2F6
PKLR PMPCA PNLIPRP2 RARB REEP4 RETREG2 RNH1 RPA1 RREB1 SLCO5A1 SOX11 SPINK2 ST3GAL6 STK25 TLE1 VCAN
